Organism: Homo sapiens
Source: Enrichr library LINCS L1000 Chem Pert Consensus Sigs
Set type: genes differentially expressed after treatment with a drug or compound
Resource: https://maayanlab.cloud/sigcom-lincs/#/Download

Up-regulated or higher (247):
IER5 CYP1B1 KLF2 RTN3 BEX3 TPP1 ALDOC HMGCR SLC43A3 SLC38A2 RNMT IL1A PLPP3 FDFT1 INSIG1 SLC29A2 PODXL AFF1 HIPK1 TRIM22 CYP51A1 HMGA1 PDIA3 WDTC1 FABP4
AMIGO2 DDX3X RNF38 CDC20 LIPA PLIN2 RAB13 TMEM41B SFXN3 TMEM97 RAB33A NRIP1 SFRP4 GNG11 MAP2K1 SERPINB2 CD36 EDEM1 TICAM1 QPRT AKR1C3 SQLE CASP7 ATP6V0B RPS27L
TMEM255A ISG15 THBS1 SLC16A7 SLC2A3 DHCR24 FEZ1 TPBG MMD APOC1 THBS2 COASY ENO2 FSCN1 SC5D IDH1 TNFRSF10B ALDOA TXNIP MSMO1 SLC25A14 AKR1C2 IFI44 NPC1 LDLR
RAB14 ANXA1 RAB8B NEU1 NFKBIA TKT CEACAM5 SCML1 ACP5 TIPARP IGFBP6 DEFB1 MAP1LC3B IRS2 CALB1 AK4 ERG28 CTTN ILRUN GNPDA1 ATF5 UQCRH HSD17B7 GDF15 AQP3
BAG6 PRDX1 TFPI2 UBE2E1 TFPI SEMA3C NRN1 JMJD6 CEACAM6 HTRA1 CLEC2B ANXA11 CD52 RAP2B ECM1 CTSK FBP1 DRAM1 LPXN CALM3 FNBP1 GBE1 FDPS ATF3 FAP
HNMT CEACAM7 PDGFD FTH1 LAPTM4B S100A10 ACSL3 SDCBP SPINK1 ANKRD10 FBXO28 APPBP2 FADS2 VAT1 HOPX SMAGP PLLP SPIN1 AVPI1 CALML5 LY96 PNPLA3 CTSD PTGS2 SKAP2
EBP TFRC RGS1 GEM CNIH4 TAPBP RRAGD LSS PLAT ADH5 HACD1 DAG1 AHR NCF2 NOTCH2NLA CDKN1A ZFPM2 LASP1 GPNMB CCL22 STS DPYSL2 GPRC5A P4HA1 GM2A
JARID2 HMOX1 IL13RA2 IER3 PBX3 TYRP1 DHCR7 SLAMF7 IGFBP4 S100A7 RCAN2 ATP2B4 FGFBP1 LMNA HMGCS1 TNFAIP3 HERPUD1 RGS4 PNP SCNN1A SST TWIST1 IDI1 STXBP1 PLVAP
ABCA5 FABP7 TSC22D3 LYN GNAI1 TRAK2 INAVA APOD SWAP70 MREG RAB11FIP1 ACAT2 HLA-E STK10 RAP2A HPGD TIMP3 S100A4 PIR KYNU IFIT1 YWHAZ TRIM8 ACVR2A OSER1
BHLHE40 ACLY FADS1 SREBF2 SMPDL3A SLC20A1 BRD2 FASN SQSTM1 IVNS1ABP HSPA6 SCD DDB2 TSKU MARCKS GSDME MBP GREM1 MAPK13 MICA AKR1C1 RETREG3

Down-regulated or lower (247):
RELN CPS1 MCCC2 OLFM4 LMO4 MT1X CYBA AASDHPPT COG5 DLX5 MT1HL1 PARP1 CHI3L2 RAD51C RPS4Y1 MRPL40 TMEM147 BACH2 AGR2 USP13 LRBA COL18A1 PAGE4 ME2 NDUFA5
RAD51AP1 PRAME SLC24A3 KIF20A AGK TCL1A MT1H CENPE ARF5 LRPPRC TES MZT2A SLC39A14 FBXL5 TBL1X STIMATE CSGALNACT1 SDHAF3 HACD3 NUSAP1 TRPS1 DEPTOR ORC5 LEF1 NPTX2
KLK2 MT1E PDAP1 PWP2 PCP4 RGS2 ZNF277 HLA-DMB DERA PDCD5 TMEM45A UBE2C CRISP3 MT1F ASPM RTN1 ASNS HS3ST3A1 DDX10 RANBP1 PMP22 P3H2 MYCBP IGFBP1 SRM
MRPS33 CHMP4A TIMM9 CHMP6 ASMTL IGFBP3 LSM7 MT1M RHOB LGR5 TRH GRIA2 RAB40B OGFOD3 ZNF518A TESC SMOX DEFA4 HBB TOMM70 TNFSF10 RGS10 CIRBP KLK3 CLU
ALOX5 RALB F5 HLTF EPHX2 PYGB CP HMMR CEACAM8 SLC25A37 TYMS FIS1 LTF MSRB2 LDHB NAMPT DACH1 PTCH1 TMEM158 FCN1 HDDC2 GPD1L SCGB1D2 CDKN2C CAPN6
RGS13 CDKN2A GALC CADM1 ENPP2 UBE2S POP5 DIXDC1 SELENBP1 CKB ATP6V0E2 COL4A5 DLK1 POLR2I TNC MXRA7 PUS7 LOXL2 CX3CL1 ADRM1 SOX9 C4BPA MAOB UGT2B28 PAX5
NDUFB2 SERPINA1 SPP1 PDE4B TGM2 NETO2 EEF1A2 SLC16A1 COL9A3 PLEKHA5 PDE9A ALOX5AP LMO3 NDC80 LANCL1 DMD PYCR1 POLD2 CCNB2 SERPINA3 KANK1 CD79B PIGP TMEM168 SORBS2
SCCPDH DEFA5 EPB41L2 CEACAM1 PRKACB FGFR3 PLAGL1 PDE10A ACTR3B ECD PLCB4 TFF1 MRPL24 CHGB ACAT1 SMAD1 UNC119B EIF1AY C1QA NTRK2 TCN1 PDE8B YKT6 MAD2L1 MFF
SAMM50 SUB1 MRPS2 SHCBP1 CTNNAL1 RBKS PITX1 ADAMTS3 CSE1L HMGCS2 CDK1 BOP1 KRT15 TBCB DSG2 GYG1 SLC25A13 TFF3 NCAM1 WTAP LUM SOBP IFT57 COCH NEK2
CAMP RELB KCNK3 XYLT1 TCF4 RBP1 TPD52L1 PYROXD1 NPM3 CCP110 ASRGL1 SLC4A4 SPOCK1 FAM114A1 MT1G BIRC5 WIF1 SHC1 TOP2A PXMP2 PLPP2 COL6A2

Gene set: AZD-9291
